Organism: Homo sapiens
Source: Enrichr library RNA-Seq Disease Gene and Drug Signatures from GEO
Set type: genes differentially expressed between conditions of a GEO RNA-seq study
Resource: http://www.ncbi.nlm.nih.gov/geo/

Up-regulated or higher (497):
ABCA2 ABCC1 ABCC3 ABHD2 ABTB2 ACAP3 ACOT11 ACSL5 ACTB ACTG1 ACTN4 ADAM15 ADAP1 ADCY3 ADISSP ADRM1 AGAP3 AGO2 AGPAT2 AHCY AKR1B10 AKT1 AKT1S1 ALDH16A1 ALDOA
ALPK3 ANKRD11 ANXA1 ANXA11 ANXA2 AP1B1 AP2A1 AP3D1 APEH AQP3 ARHGAP23 ARHGAP26 ARHGAP27 ARHGAP29 ARHGDIA ARHGEF1 ARHGEF16 ARID1A ARL6IP1 ATAD3A ATN1 ATP13A2 ATP1A1 B4GALT2 BAG6
BCAR1 BCL9L BHLHE41 BOK BOP1 BRAT1 BSG CA12 CAD CAPN1 CAPN15 CAPN2 CAPNS1 CASZ1 CCDC85C CD151 CDC20 CDC42EP1 CDC42EP4 CDH1 CDK16 CEBPA CENPB CEP170B CFL1
CHERP CHKA CHTF18 CIC CLUH COL18A1 COTL1 CPSF1 CRIP2 CTBP1 CTSD CTSZ CYC1 DCBLD2 DDB1 DDR1 DDX51 DDX54 DENND4B DGCR2 DGKZ DHCR24 DHX34 DNAAF5 DNM2
DOT1L DPH2 DSG2 DTX4 DUS1L DVL1 DYNC2I2 E2F1 EEF2 EEIG1 EFHD2 EFNB1 EHMT2 EIF3B EIF4G1 EIF4G2 EIF5A ELF3 ELOVL1 ENO1 EPB41L1 EPHA2 EPHB4 EPHB6 EPN1
EPPK1 ERF ESRP2 ESRRA FAM120A FBL FBRSL1 FBXL19 FBXO41 FBXW5 FER1L4 FGFR4 FGFRL1 FLNB FOXK1 FOXP4 FOXQ1 FPGS FURIN GALNT2 GANAB GAPDH GAS2L1 GATD1 GCN1
GDE1 GIPC1 GLB1L2 GLIS2 GNB2 GPAA1 GPC1 GPI GPX2 GPX4 GRIN2D GRK2 GRWD1 HCFC1 HDGF HECTD1 HELZ2 HGS HMGA1 HMGCS2 HNRNPAB HNRNPL HPDL HSF1 HSP90AB1
HSPA1A HSPA1B HSPA8 HSPBP1 HSPG2 IFFO2 IFRD2 IGFBP4 IGFBP6 IMPDH1 INF2 INTS1 INTS11 IPO4 IRAK1 IRS1 IRS2 ITGA3 ITGA6 ITGB4 ITGB5 ITPK1 ITPR3 KAT2A KCTD12
KHSRP KIAA2013 KIF1C KLF16 KLK10 KLK6 KMT2B KMT2D KRT13 KRT18 KRT19 KRT20 KRT8 KRT80 LAD1 LAMA5 LARP1 LASP1 LETM1 LGALS3BP LIMA1 LIPE LMNA LMNB2 LRFN4
LRP1 LRP5 LRRC59 LSR LTBP3 LYPLA2 LYZ LZTS2 MAP2K3 MAP3K11 MARVELD1 MAZ MBD3 MBOAT7 MCM2 MCM5 MCM7 MED25 METTL21A MEX3D MFSD12 MGAT4B MGLL MIDN MISP
MKNK2 MLLT6 MT-ATP6 MT-CO3 MT-ND1 MTSS2 MYADM MYBBP1A MYBL2 MYC MYH9 MYO1C MYRF NAA50 NACC1 NAPRT NBEAL2 NCLN NCOR2 NECTIN1 NECTIN2 NELFB NFE2L3 NFIC NHERF1
NHSL3 NIBAN2 NOC2L NOL6 NOLC1 NR2F6 NTSR1 NUCLEOLIN NUDC NUP210 OAS3 OGFR PA2G4 PAK4 PCNX3 PDXK PFKL PFKP PFN1 PGAM1 PGAM5 PGAP6 PHB1 PHLDA2 PHLDA3
PHLDB1 PHRF1 PIDD1 PIEZO1 PIK3R2 PITPNM1 PKD1P1 PKM PKMYT1 PKN1 PKP3 PLCD3 PLEC PLEKHG6 PLIN4 PLXNA1 PLXNB1 PLXNB2 PNPLA2 POLD1 POLD2 POLR2E POLRMT POM121 POR
PPP1R16A PPP2R1A PPP6R1 PPRC1 PRMT1 PRPF19 PRR12 PRRC2A PSAP PSMD2 PSMD3 PTBP1 PTGES2 PTPA PTPRF PUF60 PWWP2B RAB1B RABL6 RAI1 RANGAP1 RARG RASSF7 RAVER1 RBM38
RBM42 RCC1 RECQL4 REPIN1 RHOB RHOT2 RHOU RIC8A RNF43 RNH1 RNPEPL1 ROCK2 RP11-958N24 RPL8 RPS2 RPS6KA4 RPUSD1 RUVBL2 RXRA SACK1H SAMD1 SAMD4B SAPCD2 SBF1 SCAF1
SCAP SCNN1A SCRIB SEMA4B SERBP1 SERINC2 SET SF3A2 SFN SGK2 SH3BP1 SH3GL1 SHROOM1 SIGMAR1 SIPA1L3 SKI SLC12A7 SLC16A5 SLC17A9 SLC19A1 SLC1A5 SLC25A1 SLC25A10 SLC25A22 SLC25A39
SLC2A4RG SLC38A4 SLC38A9 SLC39A7 SLC45A3 SLC4A2 SLC52A2 SLC6A8 SMAD3 SMARCA4 SMG5 SMPD4 SNRNP70 SOWAHB SOX9 SPATA13 SPHK2 SPINT2 SPRED1 SQSTM1 SRCAP SRM SRRM2 SSH3 ST14
STK11 STRN4 SUN2 TAGLN2 TAOK2 TAPBP TBC1D10B TBL3 TCF3 TCF7 TCOF1 TELO2 TFRC THEM6 THOP1 TINAGL1 TJP2 TLE1 TLNRD1 TMEM201 TMEM250 TMEM259 TMUB1 TNFAIP2 TNFRSF21
TNK2 TNRC18 TNS3 TOMM40 TONSL TOR4A TPPP TPPP3 TPRN TRABD TRAF7 TRAP1 TRIM28 TRIM31 TRIOBP TRNP1 TSC22D1 TTLL12 TUBA1B TUBA1C TUBB TUBB4B TUFM TXNDC5 U2AF2
UBR4 UGT1A10 UNC13D UPF1 VARS1 VOPP1 VPS51 VSIG10L VWA1 WDR62 WDR90 WNK2 WNT11 ZBTB7A ZBTB7B ZDHHC8 ZFP36L1 ZFP36L2 ZMIZ2 ZNF598 ZNF703 ZYX

Down-regulated or lower (497):
ABCA1, ABCC4, ABCD1, ABCG1, ABLIM1, AC010970, AC013461, ACAA2, ACACA, ACLY, ACSL1, ACSL3, ACSL4, ACSS2, ADAM19, ADAM9, ADGRG1, ADIPOR2, AFDN, AFF4, AGR2, AJUBA, AKAP9, AKR1C3, ALDH1A1,
ANKRD12, ANO1, ANXA13, ANXA4, AP000769, AP2B1, APP, ARFGEF1, ARHGAP32, ARHGEF12, ARSJ, ASNS, ATF4, ATP11B, ATP1B1, ATP2A3, ATP6AP1, ATRX, AXIN2, BAIAP2L2, BCAM, BCAS1, BPTF, CALM1, CALR,
CANX, CAPN5, CARS1, CAST, CBX5, CCDC6, CCDC9B, CCNI, CCNL2, CD24, CD44, CD47, CD55, CD63, CD82, CDC25B, CDCA7, CDCA7L, CDKN1A, CEBPG, CERS6, CFTR, CHAC1, CHD2, CLCN3,
CLDN1, CLIC4, CLSTN1, CLSTN3, CLTC, COL9A3, COPA, COPB1, COPB2, COPG1, CPT1A, CREB3L1, CRYBG1, CSDE1, CSNK1A1, CSPG4, CTDSP2, CTDSPL, CTNNA1, CTNND1, CTTN, CTTNBP2NL, CXADR, CYP1B1, CYTH2,
DBN1, DDAH2, DDIT4, DDX5, DEGS2, DENND11, DHFR, DIS3, DMXL2, DNAJC10, DNAJC3, DNASE1L1, DPEP1, DSP, DST, DYNC1H1, DYNC1LI2, ECE1, EEF1A1, EEF1G, EEIG2, EGFR, EHBP1, EIF1, EIF2S2,
EIF2S3, EIF3H, EIF4A2, EIF4B, ELF1, EML4, EMP2, ENC1, ENTPD6, EPHB3, EPRS1, EPS8, ERBB3, EREG, ERRFI1, ETS2, FAM107B, FAM110C, FARP1, FCGBP, FDPS, FKBP9, FLNA, FOXO3, FTH1,
FTL, G6PD, GALNT12, GALNT3, GARS1, GASK1B, GCC2, GCNT3, GDF15, GFPT1, GLG1, GLUL, GMFB, GNA13, GNAI1, GNE, GNG12, GOLGB1, GPR35, GPRC5C, GPT2, GRAMD1B, GRHL2, GSN, H2AZ1,
HDAC5, HDLBP, HERPUD1, HES6, HHLA2, HID1, HIF1A, HK1, HKDC1, HMGCS1, HMGN2, HNF4A, HNRNPA2B1, HNRNPH1, HOXB9, HSD17B12, HSP90AA1, HSP90B1, HSPA5, HYOU1, IARS1, ID2, IDH1, IDI1, IFRD1,
IGF2, IGF2R, IL13RA1, INAVA, INSIG1, IPO7, IQGAP1, ITPRID2, IVNS1ABP, JMJD1C, JUP, KDELR1, KDM1A, KDM4A, KDM5B, KIAA1217, KIF1B, KIF5B, KITLG, KLC4, KLF3, KLF5, KLF6, KTN1, LA16C-380H5,
LAMB3, LDHB, LDLR, LGALS8, LIMS2, LIPG, LMO4, LMO7, LPCAT1, LPCAT3, LPIN1, LRATD2, LRBA, LRCH1, LRCH4, LRIG1, LRP8, LRRC58, LSS, LTBP4, MAGT1, MALL, MARS1, MAT2A, MATR3,
MBNL2, MCF2L, MCL1, ME1, MGAT5, MGST1, MICAL1, MID1IP1, MT-CO1, MT-CYB, MT-ND4, MT-ND4L, MT-ND5, MT-ND6, MTHFD2, MTRNR2L1, MTRNR2L12, MTRNR2L8, MUC13, MUC2, MUC20, MUC5AC, MVD, MVP, MXD4,
MYH14, MYL12B, MYLIP, MYO6, MYOF, MYORG, NACA, NAP1L1, NCKAP1, NCR3LG1, NET1, NEURL1, NFE2L1, NFE2L2, NHSL1, NOTCH1, NPC1, NQO1, NT5E, NUDT3, NUDT4, NYNRIN, OGA, OGT, ONECUT2,
PABPC1, PAG1, PAM, PBXIP1, PCK2, PCSK9, PDIA3, PDIA4, PDIA6, PDLIM5, PDZD8, PERP, PGD, PHF20L1, PHGDH, PIK3R3, PKP2, PLCG1, PLD1, PLK2, PLOD3, PLXNB3, PODXL, PPARG, PPDPF,
PPIA, PRKAA1, PRNP, PROM1, PROSER1, PRSS8, PSAT1, PTK2, PTMA, PTPN12, PTPRK, PVR, PYGB, PYGL, RAB11A, RAB5B, RAB6A, RAP1GAP, RASA4, RASA4B, RBCK1, RBM3, RBM39, REG4, RHOC,
RNF145, RNF6, RP11-572P18, RPL10, RPL10A, RPL11, RPL12, RPL13A, RPL22, RPL23, RPL27A, RPL28, RPL3, RPL31, RPL37, RPL4, RPL41, RPL6, RPL7, RPL7A, RPL9P8, RPN2, RPS11, RPS12, RPS13,
RPS15A, RPS18, RPS24, RPS27A, RPS3A, RPS6, RPSA, RSF1, RSL24D1, S100A14, S100P, SARS1, SBSPON, SCARB2, SCD, SEC24D, SEL1L3, SEMA3A, SERINC3, SERINC5, SERPINA1, SESN2, SH3D19, SH3KBP1, SH3TC1,
SHMT2, SKIC3, SLC12A2, SLC25A29, SLC2A1, SLC38A1, SLC38A2, SLC3A2, SLC43A1, SLC44A1, SLC44A4, SLC45A4, SLC6A20, SLC7A1, SLC7A11, SLC7A5, SORT1, SOX4, SPDEF, SPINT1, SPNS2, SPPL2B, SPRY4, SPTAN1, SPTBN1,
SPTLC2, SREBF1, SREBF2, SRP9, SRSF6, ST3GAL1, STAG2, STARD10, STARD4, STK39, STMN1, SUCO, SULF2, SULT2B1, TANK, TARS1, TAX1BP1, TCEA1, TFG, TGM2, THOC2, TIMP2, TIPARP, TJP1, TM4SF4,
TM7SF2, TM9SF2, TM9SF3, TMBIM6, TMEM123, TMEM132A, TMEM135, TMEM63A, TMPRSS4, TMSB10, TMSB4X, TMX4, TNFRSF14, TNS2, TOP1, TPM1, TPM3, TPM4, TPT1, TRIB3, TRIM2, TSPAN1, TSPAN13, TSPAN8, TTC3,
TUBB3, TXNRD1, UACA, UBE2H, UBR1, UBXN4, USP54, USP9X, UTRN, VCL, VEGFA, VIL1, WARS1, WLS, XBP1, XPOT, YARS1, YWHAZ, ZBED3, ZKSCAN1, ZNF638, ZNF664

Gene list: GW3965 Tumor-HT-29 24hrs GSE77039
Study: GSE77039
